Gene list: LJP007 A375 24H-vorinostat-10
Species: Homo sapiens
Database: Enrichr library LINCS L1000 Chem Pert
Set type: genes differentially expressed after treatment with a drug or compound
Resource: https://clue.io/

Up-regulated or higher (225):
AAMDC ABCA7 ABLIM1 ACLY ACTG2 ADH1B AGT AKR1B10 ALDOA ALDOC AMDHD2 AOX1 AREG ARHGAP29 ASMTL ASNS ASS1 ATF3 BAG2 BBLN BEX1 BIRC3 BLVRB BTG2 C14orf132
C3 CARMIL1 CASP9 CAV2 CCDC69 CCK CD24 CD55 CDH11 CDKN1A CDKN1C CETN2 CFD CHAC1 CHGB CHI3L1 CHMP1B CIB1 CITED2 CLDND1 CLGN CLU COBL COL11A1 COL21A1
CPD CPE CREM CRISPLD2 CTH CX3CR1 CYB5A CYBB CYP51A1 DCN DHCR24 DHCR7 DIRAS3 DNAJB1 DNAJB9 DRC9 DUSP1 DUSP5 DYRK3 EAF2 EBP EFNB2 ELOVL5 ENPP4 ERG28
EZR FADS1 FAM117A FBXO2 FDFT1 FDPS FGFR4 FOS FOXO4 G6PD GADD45B GATM GCLC GET1 GM2A GOLGA8B GOLGB1 GREM1 GSTA4 GUSBP3 H1-2 H2AC6 H2BC5 H4C8 HBB
HDAC6 HMGCR HMGCS1 HMOX1 HOOK2 HSD17B7 HSPA1A HSPA4L HSPA6 HSPB8 ID1 ID2 IDH1 IDI1 IER5 IFI30 IFI6 IFT27 INSIG1 IRF9 ISG15 ITM2A JAG1 JUNB JUND
KIF2C KRT19 LCN2 LDLR LGALS3 LGMN LIPA LSS LTBP1 MAGEB2 MAN1A1 MAN2B1 MAOB MAP1A MAPT ME1 MEIS1 MGST3 MICA MID1 MMP1 MMP3 MSMO1 MXRA5 NCF2
NEAT1 NEU1 NFIL3 NHERF1 NOSIP NPC1 NPY NR4A2 NRDC NSDHL ODC1 OLFM1 OSR2 PBXIP1 PDZK1IP1 PEG10 PID1 PIK3R4 PLA2G2A PLAAT3 PLS1 PMAIP1 POLG2 POR PPL
PRDX2 PRKAR2B PTN RBKS RBP1 REEP1 REG1A RGS2 RNFT2 RRAD RRAGD SC5D SCD SCG2 SERPINB1 SERPINB9 SF3B5 SFN SHC1 SKIC2 SLC25A4 SLC35A3 SLPI SPINK2 SPON1
SQLE SQOR SQSTM1 SRGAP3 ST6GALNAC5 STAT1 STC1 STEAP1 SULF1 SULT1C2 SUSD4 TAX1BP1 TCTA TM7SF2 TMC5 TMEM45A TPD52L1 TSPAN8 TSPYL2 UCHL1 WDTC1 YPEL5 ZFAND5 ZFP36 ZNF331

Down-regulated or lower (167):
SCUBE2, KIF23, BIRC5, DPH2, LPL, SLC16A1, RBPMS, NFIB, ERBB3, PIGB, OBSL1, GTSE1, SUCLA2, SMAGP, KRT5, DENND1B, CNPY2, APOD, GGH, CCNA2, HLA-DPA1, RCC1, TGFBI, FKBP11, NETO2,
CDK2AP1, PBK, POLE2, MAFF, NID1, HMMR, SCRN1, TMPO, RAN, RAD51AP1, NSMAF, SYNCRIP, CD59, COL4A1, DEK, CCNB2, CHEK1, AUTS2, SLC43A3, SORBS3, PLBD1, CHD1L, HOXB2, HSPD1, PCLAF,
NES, ACTN1, TYMS, SMC4, NDC80, ASPM, MRPL15, SPARC, DCTD, MAP4K4, HOXB7, APOBEC3B, CDK1, TGFB1I1, ZWINT, CCND1, ALCAM, MOK, ENPP2, YKT6, FOXM1, NNT, TNPO1, KRT23, TSPAN4,
TM4SF1, RFTN1, SDC2, HPRT1, RRAS2, ZEB1, MPRIP, CENPU, ADORA2B, TFDP1, ZNF512B, PLK1, MAD2L1, SEPHS1, HMGB1, ACAA2, DLGAP5, KIF11, MCM10, GNAS, COL4A2, CCL19, TP53, ANP32B, BACE2,
AMIGO2, HPGD, UBE2C, VDAC1, CXCL14, SORBS2, MECOM, FXYD5, CDC25A, MLLT11, SPRY2, AZGP1, SFRP1, HNMT, SHCBP1, INPP4B, IFRD2, ANXA1, BUB1, VBP1, DNAJB6, USP1, NUP160, ANK3, LMNB2,
GTF3A, RCN1, CYTL1, TFPI, TOP2A, FOSL1, BCHE, FXN, CDA, KPNB1, KRT14, IGFBP7, RRM2, ZMYND11, GABRP, PPP1R14B, PLTP, MELK, PCBD1, TPX2, TUSC3, ITGB5, STK24, HSPA8, PTX3,
MICALL1, KIF20A, MIA, RAB13, IFI16, TNS3, CIT, HMGA2, SRM, KIF18B, HJURP, HOXA10, ADI1, NUSAP1, AKT1, IFITM3, TMEM109
